Gene set: CPC014 VCAP 6H-BRD-U73238814-10.0
Species: Homo sapiens
Database: Enrichr library LINCS L1000 Chem Pert
Set type: genes differentially expressed after treatment with a drug or compound
Resource: https://clue.io/

Up-regulated or higher (9):
ATAD2, ATP6V0B, DDX4, GFAP, MNAT1, NR1H2, PTK2B, TMEM8B, ZNF862

Down-regulated or lower (12):
AKAP13, ARSD, ASIP, BCL7A, CDK1, EHD3, GCAT, GNPDA1, IL6ST, PLCB3, SMNDC1, ZXDB
